TMEM120A
Homo sapiens, CM4AI KOLF21J CRISPRi Gene Perturbation Atlas, Harmonizome

Up-regulated genes (219):
AMIGO3, SETSIP, AOC1, OLAH, FIBIN, ZDHHC22, RFX6, CLEC20A, STX7, VPREB3, PPEF2, NIBAN3, SLC6A17, FOLR1, CHRM1, MTF1, DEFB131A, DCLK3, KCNA5, FCMR, SHCBP1L, MIER3, FAM177B, AHSP, SCIN,
KCNA2, SOX18, LPA, LMNTD2, AK3, CATSPERT, SLC28A3, PRPSAP2, HES2, CFAP61, GATC, PPP1R14C, RP1, SPMIP9, SENP2, LINS1, CCDC8, ANGPTL5, PDE5A, THRA, PNMA6F, HCN2, GALR3, GFI1B, VAX2,
HSD3B7, SYNPR, TPPP2, CRTAM, TPTE2, IARS2, PATL2, OTOP3, ARHGAP15, ACAT1, PCDHGA3, KDM5A, LIN7C, RORC, NPPB, GUCY2D, FOXG1, PGA3, NOD2, C18orf63, MEOX1, B4GALNT2, PRR14, SLC16A7, GPR55,
MINAR2, RCVRN, ACOX2, SREBF2, IGFL4, VWA7, SLC7A9, HS3ST6, ALLC, MUC6, EGFLAM, PCDHGB3, DUSP22, LY96, S100A3, HNF1A, MPZL1, NSD2, AVP, MEP1A, SH3TC2, PRKCH, PIPOX, MYF5, TMEM176B,
ACVRL1, C7, DGKH, BTN1A1, S100A14, CPED1, JUNB, UGT2B7, ALOXE3, ACKR2, DOK2, ADAM8, FPR3, GLUD2, S100G, BEND6, BAHCC1, SAA1, RTL1, MAD1L1, SLC10A1, OR51B5, TMPRSS11A, CLDN16, CNKSR1,
RNF223, ATP1A4, TOPAZ1, CREBBP, AKR7L, COL19A1, EXOSC7, PCDHAC2, ZNF570, TNFSF15, TMEM161B, MTMR7, OR11A1, GOLGA6B, CCL3L3, HBG1, HLA-DPA1, CLEC2B, OTC, TSPAN9, TRA2A, GPBAR1, LYZL4, TIGIT, FOXS1,
CIMIP7, OASL, FCSK, ME1, TNS4, TSGA13, GBP2, PLEKHG7, SOHLH1, C2CD4A, CACNA2D4, EPHX4, IL17REL, ZAR1L, GOLGA8J, MAB21L2, RABGAP1, TREH, HSFX3, VEGFC, GFI1, SPAG5, POLQ, GP1BB, PF4V1,
XKR3, YARS1, KEL, FAM133B, TNNI3K, GTPBP1, ELF4, WDR13, ITK, PRXL2C, TMPRSS3, RALGDS, IL37, CYP2A13, LRRC56, NLRP5, PGPEP1L, TGM6, G0S2, SPATA4, CCDC85C, CSTL1, CRISP3, ASB17, NME6,
MIP, VWA3A, CDKL4, KHDC3L, SQOR, CNOT2, GPR17, MST1R, CYBB, SMKR1, RIIAD1, PRG3, TIFA, GOLGA8S, TMEM204, MORN3, ZNF706, TNFSF18, NUSAP1
